LDHB
Homo sapiens, Harmonizome dataset CM4AI KOLF21J CRISPRi Gene Perturbation Atlas

lactate dehydrogenase B. This gene encodes an enzyme which catalyzes the reversible conversion of lactate and pyruvate, and NAD and NADH, in the glycolytic pathway. Mutations in this gene are associated with lactate dehydrogenase B deficiency. Pseudogenes have been identified on the X chromosome and on chromosome. Multiple alternatively spliced variants, encoding the same protein, have been identified. [provided by RefSeq, Mar 2010] (NCBI Entrez Gene Database, 3945)

Set type: gene perturbation
Association: gene-gene perturbation associations by differential expression of gene A following perturbation of gene B
Measurement: gene expression by RNA-seq

Increased expression (240):
HMGCLL1, TNFSF15, IL5RA, PTAFR, VSTM2A, SLC16A8, NOL3, MSC, LRG1, NAGS, PBOV1, MYRF, ZEB2, BTN1A1, IL4I1, ENPP3, CARD18, UCN, ADAMTS9, ADAMTS4, SCG2, GPR52, LRRC8E, NPPC, GPR26,
TAL2, TIE1, RNASEL, GPR78, RHOJ, EYA4, ABRA, MMRN2, PITX2, GPRASP1, NEUROD2, NWD1, FAM181B, RPEL1, MYOM3, RFPL2, CRIP1, ADAT3, S100A5, TBATA, LGALS4, DENND6B, GALR2, THSD1, AOC1,
TSSK6, CIMIP4, EIF2S3B, SLC7A13, KY, MCHR1, LTB4R2, GPR35, PNLIPRP1, SMLR1, ANO3, TMPRSS4, CCN3, CPHXL2, SMIM38, TMDD1, C17orf113, CFAP97D2, MINDY4B, ACP4, GARIN6, CFAP206, ITPRID1, GK3, GUCY1A1,
KLB, ADRB3, C3, SLC12A3, SCN7A, CBLN1, TUBA3D, SCRG1, ZNF99, USH1G, SYCP1, P2RY8, SPAG4, TIMD4, GPR85, ENKUR, TREX2, TMEM40, TMEM196, XKR3, NGEF, C15orf62, ROPN1, WNT9B, NPIPB7,
NRN1, CNTF, CCL27, CH25H, ORM1, RIBC1, SMAD9, RNF112, OR56A4, RSPH10B2, KCNS1, NPPA, MBOAT4, ACSM4, ACSM1, PRSS53, ZMYND12, SLN, NBPF20, LRRC36, C17orf107, ALAS2, BTNL8, C11orf91, CDK20,
GDPD4, KLK14, KLK11, CATIP, TTC16, SIRPD, HLA-DQA2, HLA-DOB, P2RY13, FAM209B, CXCR2, ANKRD61, ANKRD63, GRIN3A, F2RL2, ABTB1, CLEC4G, SDR42E2, SNX31, TG, SP100, FAIM2, LRRC74A, SHANK1, TMEM86B,
CCNO, SLC34A2, KCNH4, CLCNKA, PHACTR3, THEM5, TKT, ETV3L, MFNG, SMPD3, KCNJ13, FGF18, AOC3, PSORS1C1, AMDHD1, SLITRK6, TAS2R43, DNAH1, ADRA1D, ACAN, C10orf90, GREM2, SLC30A10, SPNS3, SLC30A5,
RTP1, CCNI, ZNF765, BCORL1, KDELR2, POU3F1, ABCF3, AP5B1, ADAP2, LSM5, MBOAT1, AMBRA1, COL6A2, NECAP2, PWWP3B, FLRT1, MROH7, ASTN1, TRAPPC9, PPP1R3D, TMEM255A, PTCH2, PKD1L1, PLPPR3, UQCRH,
CACNG2, SHQ1, NUP133, TMEM98, GPATCH4, FAM110A, MMP11, FAM117B, C11orf58, KCNAB3, RPTOR, ARMC1, INTS12, DCDC2, PID1, C4orf36, ZNF695, ITFG1, PRKACA, DENND6A, PARP6, TYW1, GALM, GADD45GIP1, BCL2L12,
LYSMD4, TRIM59, ARSJ, RETREG2, TENT2, RPLP2, B4GALT4, XG, SLC22A17, SDF4, SLC35E1, TARS2, FGD5, LMF1, CORO7

Decreased expression (114):
CFAP300, TOP1MT, CNTNAP3, USF1, RNF166, SH3RF1, CCDC33, LDHB, PLAC8L1, ZNF763, PCDHGA12, ATG9B, COL6A6, ALDH1A2, RAMP1, KCNJ12, COL8A1, LYNX1, C4orf33, NLRP2, REM2, EFEMP2, NLRP1, TCP11L2, RHBG,
AMN, TMEM31, H4C2, AOAH, CFAP90, INSL6, PCSK2, NTMT2, ZCCHC12, DYNLT5, PF4, DCLK2, PLCXD3, C1QTNF1, STARD6, SMIM47, IQUB, CNTNAP3B, TECPR1, ZNF382, TDRD5, NOS1, UBALD1, LAGE3, SARM1,
CHMP6, SPDYE5, FEM1B, ITPRID2, MAPKAP1, AP1M1, TMEM18, PRICKLE2, NDEL1, MCM4, MYBL1, UNC5C, B2M, SYTL1, FLT3, AKR1E2, PAK1, F12, ARRDC4, CPXM1, PDGFB, CAMTA2, CCDC74B, FIGNL1, ASB6,
MGAT4A, HSP90AA1, C16orf95, CDC42SE1, NFX1, TMEM25, GPRIN1, TOX, AARD, KCND2, KCNJ11, STAC3, GAS2, BAG4, VASH1, C1orf167, DECR1, PLAG1, UGCG, SELENOK, SNTB1, BET1, AVEN, C15orf40, EEF2K,
HAT1, HMGCS1, TRMT11, PYCR1, TAF7, SFR1, UBR2, GPRC5B, ZFP69B, ACAD9, N4BP3, FAM169A, TMEM14A, RUNX1
